# cycloheximide

Organism: Homo sapiens
Source: Harmonizome dataset LINCS L1000 CMAP Chemical Perturbation Consensus Signatures
Set type: small molecule perturbation
Association: gene-small molecule associations by differential expression of gene following small molecule perturbation
Measurement: gene expression by L1000 assay

A piperidine antibiotic that has formula C15H23NO4. (Chemical Entities of Biological Interest Ontology, CHEBI_27641)

Increased expression (2):
GADD45B, TIPARP

Decreased expression (1):
HSPA8
